Organism: Homo sapiens
Source: Harmonizome dataset LINCS L1000 CMAP CRISPR Knockout Consensus Signatures
Set type: gene perturbation
Association: gene-gene associations by differential expression of gene A following perturbation of gene B
Measurement: gene expression by L1000 assay

Increased expression (250):
PUF60, GJA1, NT5E, ZDHHC6, EGR3, IGFBP4, SRGN, FCGBP, IGFBP2, ALCAM, CCN2, SOX17, CXCL8, RCAN1, ENPP2, S100P, CRIP1, MSX1, TAC1, SCD5, F2RL1, SCGB2A1, TCL1A, P2RY14, ABCA8,
GABRP, KLF4, AZIN1, MLPH, PLAT, FAM107A, RGCC, CLEC11A, RARRES1, SFRP1, MYBPC1, LAPTM5, F13A1, NELL1, MBD1, ISLR, GPM6B, TCN1, H1-0, SRPX, CA2, HPGD, KLF5, HSPA2, CLDND1,
CH25H, KLK6, LAMP5, CTSB, SPARCL1, LPXN, MME, TPM4, ANO1, NTRK2, PSD3, JMJD6, AKAP12, KLK10, PLPP3, RGS4, C1QA, TGFBR2, MTUS1, OPHN1, PER2, LXN, CDC20, FGF9, ID4,
AGTR1, TBX3, PGAM1, ITPR1, PODXL, IGF2BP3, PTGDS, CYBA, PDE4B, ITM2C, CLIC5, LRIG1, PLPP2, RASSF2, IRF8, EDN3, NAT1, PALLD, HSD11B1, GRAMD1C, PLBD1, GAB2, MMP12, KLK7, PTPRE,
TACSTD2, FABP4, CXCL12, PLAUR, ACSL5, FZD6, APOD, ALDH1A2, HMGA1, SCGB1D2, KHDRBS3, HLA-DQA1, LY75, CPM, HOXB7, SPRY2, TPBG, ECI2, GEM, HOXB6, EEF1D, CD34, ATP6V1H, LEFTY1, MYRF,
MYB, FBLN5, KRT23, AGPS, ELF1, CDH5, ELAPOR1, PMP22, ADAMTS5, SIAH2, FMOD, ENPP4, HEY1, ADAM19, EDEM1, CEACAM1, KRT7, HLA-DRB1, GOLT1B, EHF, PDLIM4, RAB25, TFF3, SLC26A3, FGFR1,
LCP1, RNASE1, DHRS3, SCAMP1, CFH, B3GNT2, EFNB2, SCPEP1, THY1, HIVEP2, CSNK1A1, WSB1, FYN, HHEX, IL1R1, SCP2, CTSG, CLDN8, IKZF1, ANXA6, PLP1, PDGFRA, MAB21L2, SNAP25, TUBB6,
PITX3, GASK1B, GPATCH8, KCTD12, HLA-DMB, TBC1D4, ABCG2, DSG1, SPTAN1, GRAMD2B, PRNP, SPTBN1, FBN1, UPK1B, TPM2, NPIPB3, ADAMTS1, UBR5, TMEM100, MFHAS1, GFPT2, BTBD3, CD200, GPX2, PTCH1,
TRAM1, CD81, IMPDH2, UGT2B28, CSF2RB, MAFF, TPPP3, COL14A1, EMP1, PDLIM5, DRC9, RUBCNL, IGF1, CXCL6, GRIA2, BHLHE41, GARRE1, RAB11FIP1, KRT14, ASRGL1, CTTN, HIPK3, KLK8, PLAGL1, QKI,
FOXO1, INSL3, HEXB, EIF5A, SLC39A4, BANK1, GNAI3, IDE, HLA-DRA, LAMA2, MRPS28, SPATS2L, NNMT, PJA2, NEBL, MS4A4A, CMTM6, CFDP1, TP53I3, MUC2, GIMAP4, CA12, ELOVL5, SGPL1, PMAIP1

Decreased expression (249):
GAPDH, TIMM22, PDGFC, ASS1, SLC6A8, TXNDC9, CYP1B1, SNCA, KCNS3, SFTPA2, GNAS, EIF5B, NXN, IFITM1, ACOT9, HOXD1, NQO2, KCNJ16, CARMIL1, ELN, OBSL1, NEFH, COBLL1, ACD, ALB,
STEAP3, IFITM3, SUPV3L1, RBPMS, NPR3, FST, MAMLD1, SYNGR3, LRRC15, NFE2, L1CAM, FAM13A, ADARB1, ARG2, HMGCS1, FXYD2, HBD, CEMIP, ID1, PRDX4, ASNS, ZNF544, SORL1, GAL, CYP51A1,
NELL2, NUAK1, ARMCX5, NVL, OLFM1, FGFR3, FTH1, SLC38A1, AKR1C2, BTF3P11, MICAL2, TPSAB1, TIMP1, SLC37A4, ORM1, ASPN, ANXA4, TUBB2B, LPAR6, CARD10, HTRA1, CDH3, SFTPB, DDAH1, CYP1A1,
GALNT6, SLCO3A1, TBC1D30, MN1, ADCY1, SSR4, S100A8, IFITM2, POLR2I, SLC36A1, PIEZO1, TUFT1, LPCAT1, HMGN3, PRDX2, VTCN1, IL7R, AHSG, PEG10, NEUROD1, NUP210, BLM, NMU, CYB5A, SPINK2,
UCHL1, SEMA4C, LOC283683, HAUS3, SLC3A1, CAMKK2, TBL1X, SRM, SETD6, CDH6, CROCCP2, EPB41L4B, BHMT2, TTI1, ABHD2, APOH, NPTX2, RTN1, AKR1C1, SKP2, METTL5, CCN3, STK39, EEF1E1, HMGN4,
TGFB1, SFTPD, FOXF2, AURKA, PTPN13, FASTKD3, ALDH4A1, MYCN, GSE1, KLF11, ISYNA1, SNX10, IKBKE, PHKA2, DNAJC6, MB, LYZ, IRAK1, CLCN4, ANGPT1, MLLT3, POMZP3, GALNT14, TKTL1, C6orf62,
ROBO1, SV2B, ST6GAL1, SLC19A1, CES1, THBS2, SGCG, NOX4, ARHGAP22, STAT1, RPN2, PEX10, ABCC4, RRAS2, CRK, HDDC2, GEMIN4, PLXNB2, CHMP4A, DCAF16, RPS27L, CUX1, COMP, CCL5, ADGRG6,
DNAJC12, ITGA8, P3H2, CBS, OLR1, FAAP100, SOX11, BCAS3, ADGRA3, TENM1, HIP1, KIF20A, INHBA, G3BP1, ORC4, PRSS8, NR0B1, ZNF239, C2orf68, CP, PLSCR3, CEP15, PFDN4, PARP12, KCNJ15,
IDO1, MYBL1, ASGR2, PDZK1IP1, TBL2, VAMP8, NLGN1, PAK1IP1, SOWAHC, DENND1A, FGG, FBXO41, SOCS2, CACNA1A, ISG15, NADK, PCGF3, PRKAR2B, TFR2, SFTPC, MMADHC, LOXL1, SIRT3, TMT1A, DBN1,
LRP2, SMS, SLC75A1, RAP1GAP2, TMSB15A, NPL, GSTT1, AKAP10, DROSHA, PTPN4, FOLR1, PPP1R3C, ABCC10, GLS2, ANKRD49, EPS8, CTSD, INPP4B, SERPINA3, LBH, FANCL, NIBAN1, BUD23, MCOLN1

Set: RSPH9
radial spoke head 9 homolog (Chlamydomonas). This gene encodes a protein thought to be a component of the radial spoke head in motile cilia and flagella. Mutations in this gene are associated with primary ciliary dyskinesia 12. Alternative splicing results in multiple transcript variants.[provided by RefSeq, Jul 2010] (NCBI Entrez Gene Database, 221421)
Link: https://ncbi.nlm.nih.gov/gene/221421
